Organism: Homo sapiens
Source: Harmonizome dataset CM4AI KOLF21J CRISPRi Gene Perturbation Atlas
Set type: gene perturbation
Association: gene-gene perturbation associations by differential expression of gene A following perturbation of gene B
Measurement: gene expression by RNA-seq

Increased expression (244):
CX3CL1, PAX3, PAX5, ARHGAP36, DMRTC1B, GPR22, MYCT1, MYOM2, FAM221B, POSTN, BAAT, OR2J2, LRRC55, GJB3, TMEM176B, TRIM15, ZFP57, EPPIN, TNNI1, HES7, CASP4, TBX15, NRAP, SQSTM1, CD68,
S100A5, KRT77, PRSS21, CYP4B1, ELL3, ANKRD30A, IRX1, GPD1, ASCL2, LANCL3, POU5F2, ADAM21, BTBD18, HES2, SLC22A7, IL2RA, ATOH8, CORO6, AVP, CAPS, PTGS2, TMC2, ACY3, OIT3, PRR29,
DNAJB7, SPMIP10, RAG2, AVPR1A, SCEL, HTRA4, FRG2C, FIMP1, CEACAM1, TMPRSS4, TRIM31, SELL, GBP3, GBP4, EIF2S3B, DRC5, IRF2-DT, H3C3, CFAP276, MAJIN, TERB1, JAML, CCN5, LOC112694756, DERPC,
ARL14EPL, GATA1, GATA3, PCDHB12, SLC35D3, SLFN14, DPF3, RNF151, TMEM276-ZFTRAF1, SIX2, NAPSA, CHRND, ADGRE3, THPO, MAG, CALCA, C7, C7orf57, EXOC3L4, SLC12A3, APOBEC4, SH3TC2, TLR9, NHLRC1, OVOL3,
SCRT1, SLC46A2, TRIM50, KLK7, FSHR, C18orf63, OR56A3, PTPN20, MRLN, MESP1, ZNF7, RIPPLY2, GFRAL, GDPD3, B4GALNT2, DLX2, ITGBL1, PRSS38, HCRT, C20orf144, EPGN, CD244, GLG1, SLC11A1, PCDHGA3,
GOLGA6C, NUPR1, FAM163A, MCCD1, MUC17, ISL1, CYP26B1, RETNLB, KLK15, DQX1, UBQLNL, PRH2, NT5C1A, POU3F2, EOMES, SYT5, TEX29, SLC36A2, FUT4, FUT3, PXT1, CYP4Z1, HLA-DQB2, ITGAL, LRRC74A,
RTN4RL1, PRM1, PSMA8, MAEL, SHOC2, CNGB1, IBSP, LHX5, FBXO39, MBOAT4, PSG2, RGS8, HMGB4, TYR, KRT17, ADAM18, PLA2G5, IL12B, FZD1, C5AR2, OTOA, GOLGA4, SMIM36, SLC44A4, CFAP53,
MMP26, FSD2, TCTN3, H2BC26, ARMC8, GCH1, MRAS, LGALSL, TTLL11, LIAT1, NABP1, MEGF6, ZNF639, DLG2, SYBU, PAQR9, TEX11, LOC124904542, KCTD4, KCNA5, SLCO1C1, VSTM2B, ALAS1, HAPLN1, AGPS,
CRTAP, SNX30, SPPL3, CALD1, ZP3, VPS37A, MTUS1, CLASRP, PDE3A, CBFB, NIT2, REV3L, PIGC, DNAJC4, TRDN, SHCBP1, ACOX3, MATCAP2, CTBP1, ZNF613, RCN3, NUDT7, NSRP1, C11orf65, UPF1,
RAPGEF1, ZNF672, TPST1, PLD5, CDIP1, TDRD12, PABIR3, PPP2R3B, TMEM132D, TMED6, TRPV3, TNN, TMEM182, GP1BA, NSG2, TMEM171, ACE, PAQR7, ANXA11

Decreased expression (99):
ASCC3 GSTM3 PKD1L1 RAPSN GSPT1 DSCAML1 SLC9A7 CSGALNACT1 IFRD1 ATOH1 MPO PRDM16 TMIGD2 ST18 MYL5 NMUR1 FXYD2 C17orf78 ANXA1 SHISA3 DKK2 HAS1 SLC23A1 SPATS1 RSPH4A
GDF6 PCDHB14 ARID3B AKAP14 COLEC10 SCN2B OSGIN1 MSC FAM86B2 H3C13 LRRC43 PIH1D2 ILDR2 CFAP47 CSP2 TTC29 FCER1G OR4D1 NACA2 ATP6V0D1 HRK TRAPPC6A RAB6B UACA CCDC63
DUSP28 SLMAP PDPN HELZ ZNF333 CHMP4C CAMK1D ZNF420 STRADA IFT57 BTN3A3 CNBD1 AURKB HHLA1 WDR77 NEK2 CHRNE BEX1 SLC31A1 HNRNPH2 CERS2 CREB5 RRAGB COBL MAN1C1
CCDC175 RASD1 HMBS SHANK2 ACTA1 WDR93 RFX4 TRIM54 AKAP11 ZFPM1 EVA1C PNMA3 MB21D2 ISCA1 DTX2 NTMT1 TLCD4 NUDT14 OTOGL EGR1 TFAP2C ADAM10 SBSPON REC8

Gene set: TTLL7
tubulin tyrosine ligase-like family member 7.  (NCBI Entrez Gene Database, 79739)
